Organism: Homo sapiens
Source: Harmonizome dataset CMAP Signatures of Differentially Expressed Genes for Small Molecules
Set type: small molecule perturbation
Association: gene-small molecule associations by differential expression of gene following small molecule perturbation
Measurement: gene expression by microarray

Increased expression (98):
A2M ADAM7 ADAMTS20 ADH7 AHSP AKR1C1 AKT2 ARID3B ATG10 ATN1 BAZ2A BCL2 BIRC7 BMP1 CA1 CALCR CD4 CD52 CD53 CEP41 CHRNB2 COL13A1 CSF1 CSN3 CTSF
CXCL8 CYP27A1 DGCR2 DIO2 DMXL2 EGR3 EPX EVI2B FAM131A FBLN1 FOSL2 FUT3 GCNT2 GPR137 GRIK5 IGFBP3 IL12RB1 INHBA INO80D INPP5J ITGA3 ITGB6 IZUMO4 KIT KLRD1
KRT19P2 LIF MAPK14 MAPK7 MED27 MGC2889 MIER2 MINK1 MTMR3 NDUFAF5 NPY NR2E3 OR2H2 OXCT2 PDE3A PDGFD PHLDB1 PI4K2A PKNOX2 PLAT PLEKHG3 PML PRR34 PTGER3 PURA
RASSF1 RRP12 RXRB SDC3 SEC14L2 SETD1B SGCD SIRT5 SLC24A1 SYNE3 TBKBP1 TEF TEX13B TMOD2 TPSG1 TUBA4B UPK3B VAMP1 ZEB1 ZNF493 ZNF639 ZNF76 ZXDB

Decreased expression (97):
A1CF, ALPK1, ARHGDIB, ATP6V1G2, BLNK, CARF, CHRM3, CLCF1, CLDN1, CSTA, CXXC4, CYP17A1, DGCR11, DNAH17, DNAJA4, DNAJC24, DNMT3A, DVL1, DYSF, EHMT1, EPHX2, ERCC6, ERN2, ETV6, FGF13,
FGF23, FLJ11710, FLJ22184, FLT4, FRMD1, GID4, GINS4, GIT1, GNG3, GPATCH2L, GRB7, GTF2A1, GUSBP3, HOOK1, HOXC10, ID3, IFI27, IFI6, IFT54, IL1RAPL2, KCNK12, KIF13B, KIF5A, KLHL25, LIME1,
LRCH1, MBOAT2, MRPL41, MUC3A, MUL1, NEUROD4, NLRX1, NOD1, PDE12, PIK3R2, PLA2G10, PLA2G4C, PLEKHA6, PLEKHO2, PREX2, PTGER2, RAB3IL1, RAD54L2, RASAL1, RPL23AP32, SCAI, SLC12A5, SLC2A6, SLC46A3, ST20,
STARD3, SYNC, TAOK1, TARP, TBC1D17, TEP1, TGFBI, THBS3, TNFSF18, VAX2, VLDLR, VPS50, WDR33, WDR91, XYLT1, ZDHHC14, ZNF219, ZNF430, ZNF480, ZNF652, ZNF8, ZNF862

Set: flurbiprofen-5269
